BRD-K31627533_-666_A375_6.0_h_10.0_um
Homo sapiens, Harmonizome dataset LINCS L1000 CMAP Signatures of Differentially Expressed Genes for Small Molecules

Set type: small molecule perturbation
Association: gene-small molecule associations by differential expression of gene following small molecule perturbation
Measurement: gene expression by L1000 assay

Increased expression (8):
CLIC4, TFF1, ATP1B3, DDIT4, IL6ST, PROM1, TCN1, 1060P11.3

Decreased expression (7):
- SPRR1A (small proline rich protein 1A)
- LMO3 (LIM domain only 3)
- ABLIM1 (actin binding LIM protein 1)
- AKR1B10 (aldo-keto reductase family 1 member B10)
- CALML5 (calmodulin like 5)
- IL18 (interleukin 18)
- SERPINB2 (serpin family B member 2)
